Perturbed factor: ESR1 (DataSet_01_01)
Organism: Homo sapiens
Source: KnockTF
Method: differential expression after knockdown or knockout of a transcription factor or cofactor; direction is not given

Most changed genes, in the source's order (500):
KRT4 UPK1A GABBR2 GPNMB PSCA HCAR3 MALL IGFBP3 BCAS1 HMGCS2 CEACAM6 CYP4B1 S100P KRT20 UPK3B CAPN2 TAGLN DIO1 ASCL1 PPFIBP2 CCN2 UPK2 ABCC3 ADIRF MGP
ALDH3B2 IL1R1 TNFRSF21 ABCC4 ARHGDIB RGL1 CXCR4 SHH STON1 DPYD CSTA MAOA EPAS1 ELF3 KLK6 BLNK KIAA0513 PLLP SLC31A2 TM4SF1 EGR1 KLF5 RFTN1 DDIT4 GFRA1
DHRS3 CTSH ALDH1A3 EMP1 PPP1R3C TSC22D3 CXCL12 NUPR1 CALCR ACKR3 CAST MGLL LUM ABCG1 ABLIM3 FMO5 PCP4 NDRG1 ZFP36L2 MLLT11 SPRY1 SEMA5A PGR SH3YL1 FGF13
SOX9 GPR143 AKR1B10 ADCY1 ST3GAL5 ACSL1 BCL6 LMO2 SOX3 UAP1L1 PSMB10 RLN2 STAT4 CDC42EP3 ITPRID2 MUC1 TMPRSS2 CTSA CRYM TGFBI EPHA2 CCNG2 ST6GALNAC2 ALCAM PPL
CLDN9 GATM LY6E BATF FHIT APOBEC3B EFHD1 BTG2 PRSS8 SACS ATP2C2 KIF1B BRCA2 TXNIP DUSP4 SLC1A1 NPY1R S100A9 SASH1 MYRIP MYBL1 PEPD SCCPDH KRT7 GSTM4
GCA DHRS2 S100A4 PRR3 PPARG SLC9A2 KLK11 ANP32E PDE8B DMD SULF1 ACYP2 ENTPD3 GPRC5A HMOX1 OPTN CYP1A1 SLC7A5 INSIG2 QKI RHOBTB3 SCNN1A PLPP2 BAMBI ASAH1
LDLRAD4 STC1 PINK1 EGR3 BCL2L1 IL4R GSN EHHADH LMO3 SPA17 VGLL1 LIPA FILIP1L CLN3 CHST1 GREB1 MACF1 PFKFB3 CTNS GRN SLC22A4 LITAF SLC7A11 DAB2 LAD1
LGALS8 CAPG PEG10 SMPDL3A EFNA1 TESK2 AKR1C3 CDH18 GPX3 ALDH4A1 BTG1 PLCL1 FOS CROT CHN1 LYPD1 BCAR3 UBE2L6 PTGER2 HSPA4L APLP1 SYT1 SKP2 MAFF NEB
SULT2B1 C17orf75 WDR45 KRT81 TSPAN1 MAP3K1 SLIT1 BIK GULP1 ACAA2 CRAT CST6 APOE SELENOP MACROH2A1 PDLIM1 IFT20 COMT GPR137B GCFC2 KMO PPM1E TACC1 HES1 IGFBP5
GPD2 GNS NEU1 SDC1 RHOBTB1 MYO1B RAD54L MEST ABAT LOC654342 ANXA4 OSBPL1A SIAH2 CHKA JUNB FGFR3 AOX1 MSX2 SLC26A2 FHL1 KITLG IGFBP6 NPC2 STRN3 MYB
INHBB BAZ2B EPHX1 RAB6B EYA2 CORO2A SAT1 SLC16A5 HK2 ESR1 PODXL SCD CXADR MKI67 RANBP6 PBX3 MAD2L1 NFKBIA PIK3R3 CLDN4 PSRC1 DYNC1H1 LY6G6C NECTIN3 ST3GAL1
LHFPL2 BID FXYD3 ITGB6 NPY5R TBC1D8 ESPL1 ELOVL6 ACAA1 STX5 SEC14L1 PIR DOP1B ACTG2 WDR37 PTGER4 CLASP1 MB MYO1D ITGA6 SPINT1 SMG1 EDN2 IFI35 SCHIP1
TFF2 TPD52L1 RASGRP1 TNNT1 PRKCA VAMP5 PRKDC GINS4 ERBB3 TMEFF1 LTBP1 SDC4 BCL3 SCARB2 F2RL1 MID1 WWOX PTPRG B3GALNT1 CORO1A GIPC1 PKP1 LAMC1 MT2A SORL1
ENC1 ZNF365 GAL FBP1 TBC1D2B SHROOM2 RAD51AP1 SLC16A1 BDKRB2 THBS1 CA5B ADA TDG VEGFB LAMP1 HLA-E GJA1 WDHD1 SCN1B LOXL1 TNFRSF11B FHL2 CLU BMPR1B NEK4
DOCK1 PLPP1 RGS2 PDXK FKBP4 TTF2 ETS2 CD151 PTK6 MDC1 TSPAN5 AGR2 AUTS2 LY6D SLC16A7 SPAG5 KHDRBS3 CCP110 VIM SRI KRT83 AQP3 NRIP1 ALMS1 SYNE2
HOXC6 QPRT STK38 AKR1C2 WIPI1 WSB2 TRIOBP GSTM2 PHYH ZNF394 SLC11A2 PFKM RND3 ATP2A3 DEAF1 MTMR4 RET CFD GNAT2 PRMT3 FSCN1 PRKCH B4GALT4 NEDD9 PRKCD
GEMIN2 GSTM1 SF3B3 WIPF1 RLN1 ELOVL2 ZNF185 BLCAP AKAP12 RBP1 GPX2 ETHE1 ANXA3 HMMR CAPN1 TRIM2 FAAH AGL DNAJB4 MAP3K5 GLUD1 CP RAB30 CEBPA ARL4C
ANXA9 VEGFC STS CTSB DIO3 BAG2 GINS1 RHOQ PGM3 H1-0 AGO2 CRABP2 PEA15 RAPGEF2 RPS6KA3 DBP GLUL PDE9A TPBG SLC39A6 VAMP8 STIL GNPDA1 PXDC1 TIMP3
TST CPQ TSPO SAMD4A PAPSS2 MXRA7 STX2 RNASE4 P2RY2 ITGAV PDZK1 GGPS1 TOM1 ZFYVE26 ZBTB24 TRRAP HACL2 LETMD1 DZIP3 TBC1D31 PRIM1 SMURF1 CYP2J2 LPP ERBB2
XRCC2 SNRPA1 WNT4 TRIP13 MYCBP2 IRAK1BP1 EMP2 CIT S100A11 SUSD6 DAPK1 RIF1 IGBP1 DNAJB2 ZNF79 RAB3D LIMK2 DBN1 DHRS1 RAMP1 ACAT2 UROS LHX2 BLM LIN7A
